# NAP1L4

Organism: Homo sapiens
Source: CM4AI KOLF21J CRISPRi Gene Perturbation Atlas, Harmonizome

Up-regulated genes (250):
CHD3, PPP1R3D, GPR61, HHIPL1, FGR, PTCRA, NLRC3, KLHL12, CDKN2A, HHAT, GREP1, GPR37L1, EPAS1, FRG2C, NLRP6, EVPLL, SMAD6, THEM5, TLE7, RPE, FMOD, BLNK, OXCT2, PSORS1C2, ZC3H12D,
NLRP9, GK3, DCP1B, CYRIA, SPACA4, PRDM13, PTPN12, NF1, SIM1, LOC124903233, ITGAL, FLI1, XCL1, AMER3, SLCO1C1, CCR6, PTGS2, SNX22, GJB1, NLRP5, GPR137C, NET1, GOLGA8R, HRCT1, TMOD2,
SERPINB3, VSTM1, SPDYE8, ANKRD33, TTC9B, PLAAT2, TRIM10, LRRC3, C10orf67, ALX1, CLEC14A, OR2L2, GATA2, CCDC28B, EPHX4, DDX31, ALOX15, COLEC10, MYL10, GOLGA8K, MAPDA, OC90, GRM6, APOH, PLA1A,
FA2H, MOGAT1, SMPD1, DNAAF6, TRAF3IP3, CDH6, TAFA3, SIRPD, LEKR1, ANKRD20A1, BMP8A, WDR55, ELAVL4, IL11RA, H2BW1, LY75, LOC124903372, SLC30A4, LRRC74B, NR1I3, NKPD1, FAM222B, RNASE4, RRH, OR51D1,
YKT6, ICAM2, CCL15, ENPP1, NLRP14, GATM, RAD21L1, EBLN1, EBF1, TYW1, KLK4, LGALS9, PON1, PRSS54, MFSD6L, BMP5, RLBP1, AHSG, TPPP2, SLC18A1, SIGLEC15, NYX, MBD4, MX1, OR52N4,
SPATS1, CAGE1, HBZ, SAXO5, ZBTB26, LYVE1, DYNC2I1, CMTM2, CDH2, RPA4, SPINK6, ERAS, NXPE1, RBP5, RASA4B, MUCL3, SMIM22, HMGB4, SCNN1G, TIE1, KCNE1, BORCS6, NCF1, ZNF705A, FGF18,
SYT5, KAT5, ABCG5, BACE2, GPBAR1, ABCA13, GBP6, GREM1, OR56A5, DISP2, TRIM56, OSR2, CXCL13, SPDYC, ZNF618, CELA3A, SH2D7, GIPC3, CHRNA10, CFP, ATP8A2, CKM, SLC25A34, CTAGE9, GATA1,
MYMK, FMO2, DRD5, SF3B3, GPR132, COL11A2, WFDC6, TMEM100, PTGER4, DHDH, DYNAP, NUP35, DDX4, CENPF, SDSL, CEBPA, LGI4, TRHR, LOC124900192, FGG, FABP12, MDFIC2, TCN1, PKP2, YIPF7,
UTS2, PRB2, CLIC5, BCKDK, GPRC5D, NR1H4, SLC22A14, CPA5, SVOP, CYP4F22, SLC2A5, SPRN, QTMAN, SPINK9, PRR15L, CHMP6, C1QL2, NICN1, GRIN1, TBPL2, SLITRK1, RSPH10B, NRROS, STK24, DAO,
LDB3, IGIP, PCDHB8, UQCC3, NDUFB5, POU3F2, HSD17B2, CACNG3, KCNF1, OXGR1, DCSTAMP, CLPSL1, EMILIN1, MMP12, GSTA1, KCNJ4, EDN3, TAFA2, CHRND, CD48, KLF1, TEX12, DCUN1D1, SLFN12L, KANTR
